CD300E
Homo sapiens, Harmonizome dataset LINCS L1000 CMAP CRISPR Knockout Consensus Signatures

CD300e molecule. This gene encodes a member of the CD300 glycoprotein family of cell surface proteins expressed on myeloid cells. The protein interacts with the TYRO protein tyrosine kinase-binding protein and is thought to act as an activating receptor. [provided by RefSeq, Nov 2012] (NCBI Entrez Gene Database, 342510)

Link: https://ncbi.nlm.nih.gov/gene/342510
Set type: gene perturbation
Association: gene-gene associations by differential expression of gene A following perturbation of gene B
Measurement: gene expression by L1000 assay

Increased expression (250):
XIC HMGCS1 TNFAIP2 KRT14 TGM2 LYST KRT6A COPS7A ACTN1 RNF167 TRIM29 TXLNA FIS1 IL1RN AKR1B10 HSPB1 KRT16 PERP WDR7 TARP MMP7 SIK1 KANK1 KRT17 NFATC3
EPHA2 KRT7 YBX3 RND3 PPP1R15A MET MYH9 NAV2 PDZK1IP1 GET1 UBR4 GPX3 KRT13 LCN2 PKP1 IL32 EIF5 NEAT1 PACSIN2 CXCL13 DNAJB2 F5 JUNB MLF2 IRS2
KLK11 SORBS2 SERPINB5 S100A12 KRT15 LYPD3 ARG1 TACSTD2 QPCT STK26 HSPG2 CLCA2 PILRB ATP2B4 CDKN1A FOSB BASP1 ZC3H12A LIPG BHLHE41 KLK10 TGFA ALDH1A1 TPP1 AMOTL2
JAG1 NARS1 RELB H1-0 OGA PIEZO1 CDK14 SMG7 SLC18A1 IGF2R IFRD1 SLC7A5 PRKCA LAMB3 FOSL2 SPRR1B CXCL5 SLC22A3 BCR CST7 TM4SF1 GALNT1 ARAP2 PVR TAPBP
ZBED2 CEACAM6 PFKP CHI3L1 TARBP1 KRT6B AKAP9 NPIPA1 TMPRSS11E NFKBIB STK32B TBC1D8 MACF1 FLNA CYP4F3 PSMD3 CXCL1 PLEKHA5 BMP2 WBP2 GALNT3 IL6R SERPINB2 HLA-DQA1 MAP7
ENO2 USP47 CSGALNACT1 TNFRSF12A HACD1 COL9A2 HSPH1 GCLC BPGM HGS P3H2 LTBR PRTN3 ENAH APMAP GSAP PKD1P1 ACTA1 NDRG1 SRC COXFA4L2 RABEP2 ATF7IP STK39 RHCG
RRBP1 JAK1 ZIC1 M6PR MYO10 MYO5A ZFAND5 CRYAB CRISP3 ACTC1 LAMC2 PYGB GABARAPL1 SERPINB7 ANXA3 MICALL1 TUG1 SIRPA GATAD1 MVP MAP3K5 ZSWIM8 GALNT14 LBH PGGHG
LY6D NOTCH2 MMP12 NKG7 SPEN TCAF1 FSTL3 S100A8 TBX3 SLC23A2 SERPINB3 DYNC1LI2 ACTN4 TSC22D2 CWH43 TNFRSF1A SNRNP70 TPM2 RHOB POU4F1 COL7A1 SMAD3 CRNN NUMA1 NAPA
CAV2 SCEL ACADVL ROBO1 SMURF1 ACP3 P4HA2 TRRAP CDC34 MPRIP CHD8 DUSP5 ABCC5 SQSTM1 ITSN2 CEACAM8 CDC37 TLK2 MMP9 TGM1 PHC1 EIF4G3 SERPINB4 PLXND1 MAP7D1
DEPP1 SMARCA4 SLCO4C1 ZNF750 UBA1 SRD5A1 CRCT1 DMPK ARID1A BAZ2B TICAM1 SVIL WARS1 IGFBP4 CCN2 CHMP4A DDX3X HMOX1 RUBCN HSPB8 ELOVL4 DROSHA S100P WASHC4 ATP2C1

Decreased expression (250):
STXBP2, HERPUD1, CXCL14, SSBP2, TMSB15A, METRN, HS2ST1, RPA3, LMO2, APOD, HEY1, PLAT, RGS10, PRKAR2B, LAMP5, POLE2, EEF1A2, PCLAF, SAMSN1, NPY1R, CDCA4, TMT1A, NAT1, EVI2A, POSTN,
GAS1, GSTM3, LPAR1, CA2, PDGFRA, RBM3, COL3A1, PRDX2, FRZB, LCP1, SCG5, BPHL, LSM5, ASPN, MT1F, RPS4Y1, PEX2, ADIRF, IFIT1, ALG5, SELENOF, NUDT9, SNRPG, ISYNA1, SMYD3,
SLC26A2, COL11A1, TNNT1, CLIC5, PLEKHF2, SCGB2A1, CDKN2C, MGP, LGALS1, CRYZ, HMGB3, RTN2, MOXD1, SKP1, SLC39A8, NDUFB5, BST2, GMFG, TIMP3, NRGN, FABP5, MEN1, RAPGEF5, HBB, ACADM,
LY6E, MDFIC, PPA2, ARID4A, SCRG1, MMP11, SKIC8, CCNG1, PXMP2, HOXB6, SLC25A5, DCXR, TMEM126B, CGRRF1, IFI6, ID3, RAMP1, RAB33A, EIF1AY, GPM6B, PRELID3B, DLD, DMAC2L, GREM1, COX5A,
SAP30, HADHA, ADO, GINS2, MT1E, CYTIP, GCH1, RSL24D1, ACSL5, MAGEA3, TMEM14B, MDK, FCGR2A, HOXA5, MMD, SERPINF1, THBS2, ECI2, OIP5, SPINK1, OLFML3, MRPL13, MAP2K6, TDP2, ISG15,
FOLR1, METTL5, GGH, SNAP25, MRPL39, TWIST1, SPRY1, ASF1A, PRKD3, FABP1, FKBP1B, MATN2, PRDX3, MRPL22, RNASE1, TUBB2B, PTGER3, MAD2L1, MED28, IFITM1, MSLN, TPBG, CTSH, SDHD, ABHD3,
S100B, ATG3, ARHGAP15, CDKN1B, MFAP2, AKR7A2, GSTO1, CREM, HOXB7, RGS1, BTG3, C1QBP, HOXB5, PSMA3, SELENBP1, CLEC2B, HAT1, LYPLA1, TM2D3, LY86, PSMD10, DNAJC12, TOB1, ADK, ATP5F1C,
HSD11B2, PTPRN2, TXNDC9, JPT1, ENY2, BTK, SPC25, TXN, ALDH1A3, CDKN1C, NDUFAB1, LAPTM5, SERPINA5, COMMD10, MXRA5, NR2F1, SCGB1D2, PDLIM3, COL5A2, UQCRC2, COPS4, MT1X, CAPZA2, NREP, CBX1,
AASDHPPT, DCTPP1, SFRP1, CA4, DLK1, SPARC, RPS27L, DKK1, MRPL48, SPARCL1, MOB4, TMBIM4, KRT20, COMMD8, ASRGL1, H2AC25, SYBU, EGR2, CD52, FASTKD3, ATP5MG, HSDL2, PPA1, HSBP1, GLT8D2,
PLPBP, KRT19, COLEC12, PRKRA, ANXA5, ABCA8, NDUFS4, GNG5, SLC35A5, NDN, PRPH, GPC3, PBK, DCPH1, SIVA1, RUVBL1, LAGE3, DCN, ZG16, ADH5, COL10A1, MT1HL1, TMED7, TGFBR3, GUCA2A
